Organism: Mus musculus
Source: Enrichr library RummaGEO DrugPerturbations 2025
Set type: genes differentially expressed after treatment with a drug or compound
Resource: https://rummageo.com/

Up-regulated or higher (277):
2900026A02Rik, Aak1, Actn1, Actn4, Adra1d, Afdn, Agap1, Ago2, Ahdc1, Akap13, Amot, Anapc2, Angel1, Ankrd52, Ap5z1, Apba2, Apbb2, Arhgap21, Arhgef2, Arid1a, Arid1b, Arsb, Ascc2, Ash1l, Atf7,
Atn1, Atp11a, Atp1a1, Atp1a4, Atp7b, Atxn2l, Bag3, Bahcc1, Bahd1, Baz2a, Bcl9, Bcl9l, Bcorl1, Bicra, Bptf, Brd4, Brpf3, Camsap3, Camta2, Ccdc97, Ccnk, Cep170b, Chdh, Cherp, Cic,
Clmn, Cln6, Cmip, Cntnap4, Cobll1, Coro7, Cpeb1, Cplane1, Crebbp, Crtc1, Cul9, Dab2ip, Dag1, Dlg5, Dnaaf5, Dock1, Dot1l, Dsg2, Dspp, Dvl3, Eif3b, Ep300, Ep400, Epas1, Eppk1,
Evpl, F2rl1, Fam168a, Farp1, Farp2, Fat1, Fbrs, Fgfr1, Fkbp1a, Flnb, Fn1, Fnbp1, Foxj2, Foxk1, Foxo6, Fzd5, Gak, Gatad2b, Git1, Glg1, Gse1, Hcfc1, Hectd4, Heg1, Hipk2,
Hspg2, Huwe1, Igf2r, Ildr2, Inf2, Inpp5j, Ints1, Ipo4, Ipo8, Iqsec1, Iqsec2, Itga3, Jak3, Jup, Kat6a, Kcnc3, Kcp, Kdm2b, Kdm6b, Khsrp, Klf13, Kmt2a, Kmt2d, Kmt2b, Kmt2e, Lamc1,
Tbx1, Lpp, Lrp1, Lrrc9, Lrrk1, Map3k6, Mapk3, Mark2, Mbd6, Mdc1, Med12, Mef2d, Megf8, Mical3, Mllt3, Mmp15, Morc4, Mospd3, Mroh1, Mvb12b, Myrf, Nav2, Ncdn, Ncoa6, Ncor2,
Nfatc1, Nfia, Nfic, Nol6, Notch2, Nox4, Ntrk2, Nup214, Osbpl7, Pabpc1, Pacrg, Palld, Parp4, Patl1, Pbx1, Pcbp1, Pcbp2, Pcnx1, Pcnx3, Pcsk5, Pde4d, Peak1, Pglyrp2, Phactr4, Pi4ka,
Pitpnc1, Plce1, Plec, Plekha7, Plekhg5, Plin4, Plscr3, Plxna1, Plxnb1, Pogz, Polr2a, POM121C, Ppp1r13l, Ppp1r3e, Ppp2r5e, Prg4, Proser1, Prr12, Prrc2a, Prrc2b, Ptk2b, Ptpn21, Ptpn23, Tns1, Qser1,
R3hdm2, Rab11fip1, Rab15, Rbm47, Rere, Rhpn1, Rin3, Ripor1, Rnase12, Rnf44, Rreb1, Samd4, Samd4b, Scara3, Sec16a, Sec24b, Sema3f, Setd1b, Spp1, Shank3, Shroom3, Sik3, Slc1a7, Slc25a22, Slc29a3,
Slc35d1, Slc39a14, Slc41a3, Slc4a4, Slco2a1, Spen, Spred2, Srcap, Srgap2, Srrm2, Ssh1, Ston1, Synj2, Tead1, Tet3, Thbd, Tln1, Tmem131, Tmem184b, Tnrc18, Tpo, Tpp1, Tram2, Trio, Trp53bp1,
Trrap, Tsc2, Ttyh3, Tubb3, Unc5b, Vamp2, Vars1, Vasn, Wasf2, Wasl, Wdfy3, Wdr90, Wipf3, Wiz, Wnk1, Wwc2, Ylpm1, Zdhhc8, Zfhx2, Zfhx3, Zfp28, Zfp319, Zfp609, Zmiz1, Zmiz2,
ZNF395

Down-regulated or lower (135):
Abcb11, Acadsb, Ak3, Akr1d1, Amt, Angptl6, Aqp4, Atp5f1a, Atp5f1b, Atp5f1c, Atp5pd, Baat, Bloc1s1, Bst2, C8g, Cant1, Cpb2, Ccr3, Cdo1, Cers2, Chtop, Clec14a, Cmtm6, Colec10, Cox6a1,
Cpq, Csnk2a1, Csrp3, Dct, Ddt, Ddx3x, Dmac1, Eef1a1, Eef1b2, Eif4b, Elovl3, Etfrf1, F13b, Fabp2, Fabp5, Fam89a, Fbxo3, Gcsh, Glo1, Golga7, Gstt1, Gstz1, H3-3A, Hacl1, Hebp1,
Hibch, Hopx, Hsd17b2, Hsd3b1, Hspd1, Hspe1, Idh3b, Ift20, Immp1l, Irf6, Kmo, Kyat1, Laptm4a, Ldlrad1, Lin7c, Lpar6, Lypla1, Maob, Mccc2, Micos10, Mief2, Mims1, Mip, Mpst, Mreg,
Ndufa10, Ndufab1, Ndufaf1, Ndufs7, Nit2, Tec, Nt5e, Nudt7, Oaz1, Ociad1, Ormdl2, Ormdl3, Pcnp, Pdcd4, Pecr, Phpt1, Pltp, Prdx5, Prxl2c, Psmd2, Pttg1ip, Rdx, Rfk, Rida, Rpl19,
Rpl27a, Rplp0, Rps23, Rps28, Rps29, Rps3a1, Sco2, Sdf2, Sdha, Sdr42e1, Selenok, Serpina12, Serpind1, Slc10a1, Slc16a9, Slc27a5, Smim15, Smim8, Snw1, Srd5a1, Srp19, Srsf5, Stat1, Supt4a, Taf13,
Tlcd2, Tmbim6, Tmx1, Tnfaip8l1, Tprkb, Txn1, Tymp, Uqcrc1, Uqcrh, Wrnip1

Gene list: GSE144443 10 V 3 NICOTINAMIDE MOUSE
Study: GSE144443
